Organism: Homo sapiens
Source: Harmonizome dataset CM4AI KOLF21J CRISPRi Gene Perturbation Atlas
Set type: gene perturbation
Association: gene-gene perturbation associations by differential expression of gene A following perturbation of gene B
Measurement: gene expression by RNA-seq

Increased expression (298):
SCRG1, EXO5, THAP10, DHX58, THAP3, ZFP57, ZNF669, EYS, GPR155, OR2B6, VPS11, NME8, NME6, EDEM2, ZFYVE1, SACK1B, NAB2, TMEM59L, KRTDAP, ATG2A, ENPP2, CRTC2, GRHL1, FGF21, FGF22,
CARD14, MEGF9, C1orf50, PROKR2, NPR1, OSBPL7, AIFM2, PRKAB1, CYTL1, GPATCH3, LRRC61, B3GNT4, MMP25, NMB, LGALS8, CLCN2, TMC1, ATP2A3, OVCH1, REM2, BRPF1, WDR90, SLCO1B1, CTHRC1, RABL2A,
LIN37, AQR, ESRRB, EML5, SIRT7, VAMP1, TRPV1, ATF5, ZNF555, HAPLN4, FBXW9, SHISA7, ABCA3, LYRM9, QTGAL, CAPN3, ADGRG3, OTUD1, ZNF223, ZNF222, GBGT1, DUSP8, ELOVL1, STX19, SLC2A6,
APOBEC3F, TMPRSS9, ADRB3, CLDN11, CLDN18, ACAP3, SAXO5, SPMIP2, PEX39, SMIM31, H3C11, DIPK1C, BRME1, GBA1, VEGFD, NIBAN3, BORCS8, PLPBP, BORCS7, TONSL, CATSPERB, EMILIN2, TBX3, ZNF25, UBXN6,
STXBP2, TMEM11, HCN2, TMCO6, CBLN1, PEX12, PRADC1, ZSWIM8, CXorf38, C5orf58, A2M, PRRT3, KCNT1, XKRX, ZNF267, BAALC, TMEM117, PACSIN3, BCDIN3D, ZNF460, VCX3B, PPM1M, ALKBH6, ZNF860, APOLD1,
PIWIL2, IFIT5, TIMP4, EPOR, MANEA, PLD6, DCAF12L1, EID2B, DUSP26, PHC2, DBR1, TMEM102, NBPF3, IFFO2, AJAP1, DCX, QRFP, RASL12, LYPD1, NRN1L, MCIDAS, TMEM154, NID2, TMEM53, ACRV1,
VSTM5, KCNV2, CHKB, SMIM24, RNFT1, DAB2, TIGD6, LIMCH1, KDF1, KLF8, PAGE4, LAYN, NFKB2, MLIP, ARHGAP27, AVPI1, ESYT3, FANK1, CLIC2, MAPT, LRRC17, ZFAND2A, ZNF333, SCRN2, GABPB2,
ARSH, SHANK3, ICAM1, SELENBP1, CD101, KCNK13, R3HCC1, DAGLA, USH2A, COL12A1, GPRASP1, RDH10, PCDHGB7, ARID5B, BTG2, PCDHGA12, WAS, RUMY2, ADRA2B, ZNF485, ADAMTS17, PPP1R36, GREM1, EAF2, NAPRT,
SMAGP, DEFB134, TRAPPC2B, DGAT1, ADGRL4, ACTN2, PAQR6, UBTD1, CFAP126, PAQR8, CIC, CRAMP1, CLMB, COL5A2, STIM1, LRP6, C8orf88, LRATD2, ETNK1, SMG7, RPF1, MLLT10, FBXO38, SELENOO, RIMKLA,
PKP2, DDIT4, ADGRL3, DNAJA3, FZD6, MLXIPL, UBALD1, HLA-F, RAB32, BOK, ZNF428, CFAP46, NAV1, UNC13D, LIPE, ANKRD18A, SLC13A4, SLC5A5, ITPKB, DOT1L, PTCD2, DLL1, C11orf24, ARHGAP4, FGD4,
SPPL2B, ZNF569, PTGES3L, SCN11A, DCAF6, KIAA0319L, FOXN2, ARMC10, GLRX5, F8A1, SCN9A, INTS4, GLYATL2, ZNF274, FAHD2B, SIK3, PRKACB, SLC67A2, VEGFB, BTN2A2, LIPT2, ACAA1, COL5A1, NPTX1, ZC3HAV1L,
CELF4, DSN1, SART3, FAM13A, CHST8, SLC9C1, ZNF544, RABGAP1L, NT5C3A, FAM50A, SLC5A6, JAZF1, ABL2, BRD4, MPV17, FBXW8, CLINT1, KDM3B, ERG28, SND1, MRPL55, UBE2V2, HLCS

Decreased expression (260):
MAP4K3 TTC5 TTC8 CDK16 POLD2 PLCH1 SPC25 STK11 HDAC5 SELENOI ACOT8 PDE5A CCNL2 PRPF19 DTYMK SATB2 BRD10 OCIAD2 MAPK9 PIAS3 AHDC1 ARL8A CTNNBL1 LASP1 GGPS1
APOOL NFATC3 ABHD6 MRPL43 BEX5 SOS2 JPH3 ZNF581 CYB5R3 ANKRD16 ARL1 PMPCB CDIN1 SNRNP25 ETS1 C5orf22 PNPLA6 CEP78 TIMM21 STK17A PRR16 MTIF2 NKIRAS2 ATF6 MASTL
KAT5 FREM1 CPSF3 ZNG1B RPGR MREG ISG15 PCDHA10 DIP2A C3orf52 PMPCA ZNF133 TRMT10C UCP2 LAMA5 IFT22 LMNA GHITM SRP9 PRICKLE1 RNF11 GOT1 POGK POLG2 CTSZ
PPA1 RAB4A SDCCAG8 PLPP3 ARPC1A UIMC1 NUDCD3 FLII AAMDC CCT2 ARHGEF10L DPY19L4 GIT2 PSMD10 NOTCH1 TERF2 MED27 ETV5 MND1 PGGT1B ACAD11 PTCD1 MIA2 C3orf38 FUNDC2
YTHDC2 ZFAND6 EFCAB11 BAG4 POLDIP2 SALL4 MRPL51 OSBPL11 MAML1 GPHRB ENTREP3 RANBP3 EXPH5 POLR2D SOD2 ZFR UMAD1 SEC31A SUV39H2 HECTD4 USP34 TMEM87A NDUFS6 ADRM1 PDLIM7
ANKFY1 TMEM69 GPHRA SEMA6B RMP24 WDR53 SCG3 INKA2 URM1 DRC9 ZDHHC19 ZNF875 ZNF19 PJVK PAPLN ZNF740 ARK2C AMN1 SHLD3 ELL SRSF1 UQCC4 PPP2R1A ZNF28 USP40
SLC48A1 CYP39A1 METTL1 TNPO2 RBM4B SH2B3 CYYR1 ST3GAL4 HIP1R MOSPD3 DTX3 CAVIN4 TMEM35A ZDHHC15 HINT2 H2AJ E2F1 STYX CLDN1 ICOSLG TOP3B TNNC2 BCKDHA FBXL6 SAAL1
BRD2 ZNF708 GRK5 S100A16 C1orf159 TAC3 TMEM201 PTRH1 LDLR ZNF813 ABHD5 PHLDA3 TRIM21 TAF4 WNT2B CLK2 CCDC9 CABP1 TMED8 THOP1 SHISA4 FLRT2 DPH2 KCTD10 CLMN
FAM151B MKRN2OS FKBP1B TAP1 BCL2L11 SLC23A2 TYSND1 P2RX4 LRP2BP NTF3 ZNF592 C6orf136 GFM2 PLD2 TRIML2 TRIM36 TRPV4 PPWD1 ATF3 MX1 TFRC RPUSD4 SHF DMAP1 SGK3
ARHGAP11A TNIP1 THAP7 ZNF665 PAAF1 ZDHHC4 DOLPP1 RCHY1 EDEM3 SMIM10L2B SLC44A2 B3GNT7 EMC9 NPL TOR2A SLC25A27 DMWD ERAP1 NPIPB5 GLRA1 SMG8 RAD51 XTBD1 SLC37A4 CHD3
TMEM214 NOP9 DLG4 TP53TG5 PBDC1 NAPEPLD NOL4L KIAA1143 ITSN1 GNAI1

Set: DCTN5
dynactin 5 (p25). This gene encodes a subunit of dynactin, a component of the cytoplasmic dynein motor machinery involved in minus-end-directed transport. The encoded protein is a component of the pointed-end subcomplex and is thought to bind membranous cargo. A pseudogene of this gene is located on the long arm of chromosome 1. Alternatively spliced transcript variants encoding multiple isoforms have been observed for this gene. [provided by RefSeq, Jan 2011] (NCBI Entrez Gene Database, 84516)
